Gene set: AQP9
Species: Homo sapiens
Database: Harmonizome dataset LINCS L1000 CMAP CRISPR Knockout Consensus Signatures
Description: aquaporin 9. The aquaporins are a family of water-selective membrane channels. The protein encoded by this gene allows passage of a wide variety of noncharged solutes. It stimulates urea transport and osmotic water permeability; there are contradicting reports about its role in providing glycerol permeability. The encoded protein may also play a role in specialized leukocyte functions such as immunological response and bactericidal activity. [provided by RefSeq, Jul 2008] (NCBI Entrez Gene Database, 366)
Link: https://ncbi.nlm.nih.gov/gene/366
Set type: gene perturbation
Association: gene-gene associations by differential expression of gene A following perturbation of gene B
Measurement: gene expression by L1000 assay

Increased expression (249):
RPS4Y1 EIF1AY ASPN FST KDM5D RPA3 PRR7 IGFBP2 DHCR24 THBS2 CXCL14 MFAP2 CRABP1 EXT1 TAGLN BGN SLC47A1 ITGA4 LUM TMEM158 LRRC15 MXRA8 CRIP2 FGG HMGCS1
CASP10 RB1 ELN GUCY1A1 NPY1R EPHX1 IGFBP1 SDC1 PENK FABP1 PRG2 ICAM2 FASN RAPSN RELN AHSG DDX3Y ITIH2 GUK1 PCNA COX17 VTCN1 POLR2L CRLF1 CLC
PRDX2 JCHAIN MYH10 AFP NNMT TIMP3 SNRPG CHMP6 TIMM8B SELENOW RBX1 KLHDC3 CXCL12 POSTN ADI1 PSRC1 NINJ2 SIVA1 EMP3 NUTF2 ALB LSM2 PPA2 BIRC5 HSPA13
ARID4A CASP2 DHCR7 SLC25A15 LST1 RARRES2 ANXA6 NRGN KAZN CD320 ICAM4 PDLIM2 PPIE COMP CNPY3 AMBP RPS5 ATP5MG SERPIND1 VCAN SERPINA7 VCAM1 CDKN1B ATRAID DCN
PLK1 MTERF3 APOB GPX3 XCL1 APOA1 DTYMK PTK7 CLEC11A RXRA LSM4 TMEM14B RNF5 PIMREG TFR2 LSM5 SAMSN1 MEF2C CPB2 PAM16 ATP5ME MMP11 ADK CCR2 FRZB
FOLR1 CHP1 TNFAIP6 TECR DCXR VKORC1 ITGBL1 GUCY1B1 RAD21 NDUFB7 NPM3 F12 SLC5A6 GSTO1 METRN COMMD8 CD1E LTF APOA2 NREP MOXD1 PSMD13 NDUFA7 GPC1 AMPD1
ASGR2 FCGR2B DNASE1L3 GPX4 NDUFB6 GSTT1 TXNDC9 SNRNP40 C4BPA THOC6 ISOC2 LGR5 SRP9 PNMA2 MSMO1 FBLN5 MBL2 ADO KIF1A PGC UGT2A3 HMBS TK1 THOC7 SPTSSA
COX7A1 FCER1A CLEC5A CEMIP ACP5 TRAPPC4 MANEA C1orf54 TDO2 APOH CDT1 EML3 TEX30 PCSK1N SFRP4 HBD FAM117A NQO2 UGT2B28 LEPR F3 UGT2B4 PAFAH1B3 CYBRD1 OAZ1
SLC38A4 USP9Y SLC26A2 AK2 INHBA SERPINF1 RNASE1 PSMA6 WDTC1 CD48 MAD2L1 CCT5 ESR1 IMPA2 CD300A CD9 PXMP2 SLC37A4 THBS1 EFNA1 PYCR1 ACSL4 ISYNA1 KCNE4 RNASE2
NENF TMEM267 UROD PIN1 PSMD10 GTF2H4 LAPTM4B MEA1 SDF4 DCTD MFGE8 BBLN TFAM COXFA4 ADISSP DNTT LSM12 GLO1 ODC1 APOM PON3 LSM6 SULT2A1 ABHD6

Decreased expression (250):
XIC, HSPA1A, MATN2, EGR1, CFD, PTK2, SPATS2L, RHOBTB3, GATM, DST, GALNT12, ATF3, G0S2, TLE4, CHGB, FBXO21, ITGA6, MID1, AKAP12, ALDH1A1, ZMIZ1, KLF4, IFI27, SLC35F2, USP9X,
GOLM1, CARMIL1, MYRF, MGLL, CST1, SOX4, CRYBG1, MX1, BASP1, ADM, ALDH1A3, IGF2BP3, RASA4, GBP2, RAB9A, ERAP2, MET, INSR, BAG3, SLC38A1, PMAIP1, PLEK2, TBC1D8, UCP2, ANXA3,
DDX3X, CEACAM6, MAP1LC3B, SEMA3C, CTSC, MBOAT7, SMAD3, SORL1, SFRP1, SPRR3, DMD, SMARCA2, TACC2, JAK1, NEAT1, FOSB, STK10, FOXF1, CEACAM5, NTRK2, TNFSF10, VWF, MTUS1, SNAP25, PAX5,
CNTN1, PFKP, POLDIP2, AGR2, SMC1A, DHRS2, HNRNPA1, HECA, PNMA1, ASPH, MID1IP1, TNS3, SLC7A11, S100P, EPB41L3, MAN1C1, CXCL8, TENT5A, KIF2C, GAB2, HSPH1, BLNK, MARF1, IFI44L, SMARCA1,
RGS13, S100A10, SERPINB5, DOCK9, TPM2, MYOF, IL1RN, SLC2A5, PPP3CA, CLDN10, COL7A1, TNFRSF21, TLCD3A, SOX9, BTG2, ROBO1, CD40, MAP4K4, TM9SF3, UPF2, GNE, DNAJA1, CPD, TCN1, SPATA20,
PPFIBP2, CRK, TGM2, STC1, CXCL1, NBEA, SAT1, TBX3, HOXB7, FABP5, OFD1, IRS2, ZNF185, KRT18, ZKSCAN1, LXN, RIN2, SLC7A1, CUX1, PDE8B, ISG20, CCNG2, HUWE1, CXCL2, OSBPL2,
PTPRN2, CCNA2, PRSS3, GRAMD2B, C1QA, PHIP, ATP9A, FAM13A, UPK1B, HERC6, GSTP1, NFKBIE, TRAK1, KLF9, ADGRL2, TJP2, PTCH1, SLCO4A1, CHD7, DNAJB2, GOLGB1, STX16, GRK5, TSPAN1, DENND4C,
ALDH5A1, TRAPPC2, UBA1, GPATCH8, UPF3B, FOXO1, SPRR2B, CSTA, MAFF, ZMAT3, RAB11FIP1, TSPAN8, TAOK3, DHRS9, LOXL2, WDR45, PFKFB3, TPD52, PALLD, BCAS1, PLXNB2, TMEM176B, NCALD, LAMB1, AKAP9,
DDX42, HSPD1, NEBL, GPRC5B, IL17RA, KDM5A, HK2, BCL3, STAT6, HMGA1, ITPR1, RAB5A, CDKN1A, LAMA3, ASAP1, DUOX2, CAMK2N1, SYT1, EMP1, IFI16, FGD6, CCR7, HLA-DRA, KRT6A, TRIM22,
KCNJ16, IGSF3, GDF15, WAC, ATP6V1D, SGK1, IQCK, GSN, RELB, ZYX, HOXB6, MICAL1, TIPARP, DRC9, IRF9, DDX21, WWC1, PRKD2, RHCG, CHAC1, GADD45A, MSMB, ZRSR2, COBL, DEFB4A
